Set: ZM 336372
Species: Homo sapiens
Database: Enrichr library Proteomics Drug Atlas 2023
Set type: proteins whose abundance changes after treatment with a compound
Resource: https://www.nature.com/articles/s41587-022-01539-0

Up-regulated or higher (147):
- PPM1H (protein phosphatase, Mg2+/Mn2+ dependent 1H)
- MIEF1 (mitochondrial elongation factor 1)
- ZNF91 (zinc finger protein 91)
- SLC39A10 (solute carrier family 39 member 10)
- EGR1 (early growth response 1)
- COL13A1 (collagen type XIII alpha 1 chain)
- TMT1B (thiol methyltransferase 1B)
- HNRNPU (heterogeneous nuclear ribonucleoprotein U)
- CHST7 (carbohydrate sulfotransferase 7)
- CST6 (cystatin E/M)
- DGKE (diacylglycerol kinase epsilon)
- ZNF324 (zinc finger protein 324)
- PEX7 (peroxisomal biogenesis factor 7)
- PRKCG (protein kinase C gamma)
- COQ9 (coenzyme Q9)
- MRPL57 (mitochondrial ribosomal protein L57)
- AFAP1L1 (actin filament associated protein 1 like 1)
- MYL6 (myosin light chain 6)
- DYNLL2 (dynein light chain LC8-type 2)
- SMAD3 (SMAD family member 3)
- RASGRP2 (RAS guanyl releasing protein 2)
- MFHAS1 (multifunctional ROCO family signaling regulator 1)
- OTUB2 (OTU deubiquitinase, ubiquitin aldehyde binding 2)
- KDM8 (lysine demethylase 8 (putative))
- GPRC5B (G protein-coupled receptor class C group 5 member B)
- STARD3NL (STARD3 N-terminal like)
- UBE2D3 (ubiquitin conjugating enzyme E2 D3)
- HOXB8 (homeobox B8)
- PYGM (glycogen phosphorylase, muscle associated)
- KLK6 (kallikrein related peptidase 6)
- NOLC1 (nucleolar and coiled-body phosphoprotein 1)
- NUDT6 (nudix hydrolase 6)
- SERPINE1 (serpin family E member 1)
- SORL1 (sortilin related receptor 1)
- ZMYM6 (zinc finger MYM-type containing 6)
- MAP2K5 (mitogen-activated protein kinase kinase 5)
- JDP2 (Jun dimerization protein 2)
- PCGF1 (polycomb group ring finger 1)
- SIMC1 (SUMO interacting motifs containing 1)
- BAIAP2 (BAR/IMD domain containing adaptor protein 2)
- TMEM41B (transmembrane protein 41B)
- JUN (Jun proto-oncogene, AP-1 transcription factor subunit)
- TBC1D2 (TBC1 domain family member 2)
- ALG3 (ALG3 alpha-1,3- mannosyltransferase)
- PES1 (pescadillo ribosomal biogenesis factor 1)
- VSIR (V-set immunoregulatory receptor)
- GSE1 (Gse1 coiled-coil protein)
- AHNAK (AHNAK nucleoprotein)
- LRP11 (LDL receptor related protein 11)
- POLE4 (DNA polymerase epsilon 4, accessory subunit)
- CYP24A1 (cytochrome P450 family 24 subfamily A member 1)
- ALKBH5 (alkB homolog 5, RNA demethylase)
- MUTYH (mutY DNA glycosylase)
- CD81 (CD81 molecule)
- ZNF532 (zinc finger protein 532)
- CCDC112 (coiled-coil domain containing 112)
- ZBTB12 (zinc finger and BTB domain containing 12)
- F3 (coagulation factor III, tissue factor)
- SLC25A28 (solute carrier family 25 member 28)
- TIMP2 (TIMP metallopeptidase inhibitor 2)
- ACE (angiotensin I converting enzyme)
- SH3BP5 (SH3 domain binding protein 5)
- CPA4 (carboxypeptidase A4)
- DUSP5 (dual specificity phosphatase 5)
- PPFIBP1 (PPFIB scaffold protein 1)
- FHL2 (four and a half LIM domains 2)
- ZDHHC23 (zDHHC palmitoyltransferase 23)
- NFE2L1 (NFE2 like bZIP transcription factor 1)
- ANGPTL4 (angiopoietin like 4)
- IRX4 (iroquois homeobox 4)
- DNAH2 (dynein axonemal heavy chain 2)
- CYB5A (cytochrome b5 type A)
- PLAU (plasminogen activator, urokinase)
- SLC35A4 (solute carrier family 35 member A4)
- CCDC9B (coiled-coil domain containing 9B)
- MSANTD4 (Myb/SANT DNA binding domain containing 4 with coiled-coils)
- RNF166 (ring finger protein 166)
- RAB27B (RAB27B, member RAS oncogene family)
- RAB3A (RAB3A, member RAS oncogene family)
- TNS1 (tensin 1)
- MIDEAS (mitotic deacetylase associated SANT domain protein)
- DXO (decapping exoribonuclease)
- KHK (ketohexokinase)
- PLEK2 (pleckstrin 2)
- IL27RA (interleukin 27 receptor subunit alpha)
- NDEL1 (nudE neurodevelopment protein 1 like 1)
- MVB12B (multivesicular body subunit 12B)
- MARCHF7 (membrane associated ring-CH-type finger 7)
- CARD10 (caspase recruitment domain family member 10)
- ARL4D (ARF like GTPase 4D)
- MLPH (melanophilin)
- TTC38 (tetratricopeptide repeat domain 38)
- ZNF692 (zinc finger protein 692)
- S100A5 (S100 calcium binding protein A5)
- ZBED2 (zinc finger BED-type containing 2)
- ANKRD13A (ankyrin repeat domain 13A)
- BHLHA15 (basic helix-loop-helix family member a15)
- VAMP8 (vesicle associated membrane protein 8)
- ZNF594 (zinc finger protein 594)
- SEMA7A (semaphorin 7A (JohnMiltonHagen blood group))
- PRDM16 (PR/SET domain 16)
- EPOP (elongin BC and polycomb repressive complex 2 associated protein)
- GEM (GTP binding protein overexpressed in skeletal muscle)
- NR2F2 (nuclear receptor subfamily 2 group F member 2)
- PRIMPOL (primase and DNA directed polymerase)
- USP27X (ubiquitin specific peptidase 27 X-linked)
- STMN3 (stathmin 3)
- SAMD4A (sterile alpha motif domain containing 4A)
- ZBTB8A (zinc finger and BTB domain containing 8A)
- CUEDC1 (CUE domain containing 1)
- STX10 (syntaxin 10)
- AGAP1 (ArfGAP with GTPase domain, ankyrin repeat and PH domain 1)
- MATR3 (matrin 3)
- GATC (glutamyl-tRNA amidotransferase subunit C)
- SPATA2L (spermatogenesis associated 2 like)
- RAD51 (RAD51 recombinase)
- PRG4 (proteoglycan 4)
- DNAH8 (dynein axonemal heavy chain 8)
- ALS2CL (ALS2 C-terminal like)
- SYTL3 (synaptotagmin like 3)
- MLXIP (MLX interacting protein)
- SHB (SH2 domain containing adaptor protein B)
- MIF4GD (MIF4G domain containing)
- JARID2 (jumonji and AT-rich interaction domain containing 2)
- EFNB2 (ephrin B2)
- GRB14 (growth factor receptor bound protein 14)
- TAF1D (TATA-box binding protein associated factor, RNA polymerase I subunit D)
- SLC25A30 (solute carrier family 25 member 30)
- TTC9 (tetratricopeptide repeat domain 9)
- GJB3 (gap junction protein beta 3)
- PRKCA (protein kinase C alpha)
- ARSK (arylsulfatase family member K)
- ABHD17C (abhydrolase domain containing 17C, depalmitoylase)
- ZNF16 (zinc finger protein 16)
- PIEZO2 (piezo type mechanosensitive ion channel component 2)
- PRAG1 (PEAK1 related, kinase-activating pseudokinase 1)
- CALM2 (calmodulin 2)
- OGFOD2 (2-oxoglutarate and iron dependent oxygenase domain containing 2)
- MB21D2 (Mab-21 domain containing 2)
- ACTL8 (actin like 8)
- SHANK2 (SH3 and multiple ankyrin repeat domains 2)
- TIMM10B (translocase of inner mitochondrial membrane 10B)
- CD320 (CD320 molecule)
- MICOS10 (mitochondrial contact site and cristae organizing system subunit 10)
- NR2F1 (nuclear receptor subfamily 2 group F member 1)
- AGFG2 (ArfGAP with FG repeats 2)
- RAB3C (RAB3C, member RAS oncogene family)

Down-regulated or lower (143):
ZNF197 FBXO44 BCLAF3 NLGN2 CCDC158 DES YPEL5 HLA-C PNPLA2 TMUB1 BAG3 WTAP LMO4 FAM161A AOC1 DOCK3 CST3 SYT17 TSSC4 UNC93B1 METRN FKBP7 HMGCR PCLO SOX12
BOK ANGEL2 ARG2 DMD ZNF184 GAPDH SMAP1 UGCG ZBTB45 NDFIP1 INPP5E POMP CHCHD4 TTLL4 GDF15 ATPSCKMT ABHD2 INPP5J CREB3L2 MED12L COL17A1 UBTD2 METTL22 DEGS1 ABHD4
PDCD4 MTUS2 HTT PRICKLE3 TRIM41 KDELR1 NME2 PIP ANKRD36C SLC5A3 XRCC5 NAA38 SIGIRR DNAH5 SERINC1 PRF1 CD63 CD2BP2 OBSL1 CARD8 BLOC1S3 CDKN1B RALGAPA1 ATF3 HBA1
AREG PLA2G12A APLP1 BLOC1S1 TSPYL2 GALNS F13A1 STMN2 USP19 GLRX ZNF251 IQCB1 F5 TSPAN3 OSTF1 FUNDC1 TNFSF9 CPEB2 PHF1 HAL DTNA PNPO HMOX1 RAB28 RMDN2
CLN8 IFITM3 CLSTN3 GPATCH2L FHIT TRIM29 DNAH12 BMP4 STMN1 PSME1 RNF4 RPL30 SKIL SET DERPC GTF2A1 LIMCH1 PPCDC NRBF2 SLC38A2 TMPPE PSMC1 WDR90 APOE KDM5B
REV3L ADCK1 BCL9 CCDC102A PRDX1 INHBA PCBD1 HINFP SEMA6B TSC22D4 TIMM9 HMGB2 LYST CDKN1A CYP1A1 SMARCC2 PRX FTL
